BRD-K19139070
Homo sapiens, Harmonizome dataset LINCS L1000 CMAP Chemical Perturbation Consensus Signatures

Set type: small molecule perturbation
Association: gene-small molecule associations by differential expression of gene following small molecule perturbation
Measurement: gene expression by L1000 assay

Increased expression (169):
ADAMTSL3, TESMIN, WASHC5, CD53, C3, CCN3, CFAP70, VWA8, PGM1, DTX4, CARD8, RPS8, ARHGAP1, CMAHP, CXCL10, CCNG1, PAX8, HOXB2, PLEKHF2, MAN2B2, SEC61A2, PLEK, PTGS1, POLA1, MALT1,
MFF, CYBB, VAV3, KLHL9, ASXL2, SCAF8, GTF2A2, CYTIP, RARRES2, EEF1B2, RNF139, LRRK1, DERL1, ARHGAP15, PPT2, NOX1, PZP, RPL10A, PAAF1, DOCK2, PDZD8, RPL24, CLDN10, PSMA1, EMC2,
HLA-DRB1, CCDC7, CD69, IFIH1, DMD, PTER, KAT7, RPL7, ARAP2, PRDX4, NMD3, MOXD1, MYOF, IARS1, MLLT10, CDH6, CD48, SLAMF8, PDHB, COPS2, SLC39A8, GLE1, ATP6V1C1, B2M, GAB2,
DMAC2, HTR1E, MAN1A1, RCHY1, CYBA, MSH2, PDE4DIP, QDPR, TGIF1, EBAG9, GNG5, RTCA, BPIFA1, ZNF274, MEFV, DYNC1I2, RPS16, SET, RPL18, PIK3CG, DCTN6, MMP7, MAPK9, STOM, PCLAF,
CD47, P2RY14, OR52A1, B3GNT2, RIDA, STARD13, NFKB1, PIP4K2A, PLCB4, SQLE, SLAMF7, NT5C3A, RPS6, OR7A5, BHLHE41, FHOD3, BDH1, MSRB2, RASGRP3, RPL29, EGFL6, MCC, DEPTOR, RPL5, CRYZL1,
FAIM, HOXB3, MTHFD1, BCL2L14, NARS2, CHST4, CH25H, FCHSD2, PCTP, SPON1, ATP10A, KCNJ2, KIF5B, RAB1A, PLPPR4, DUSP10, FBN1, CLIP1, BBS1, EPOR, VRK2, LILRB4, STRN, USO1, RPS3,
HCLS1, MAPRE1, ADNP, MTFR1, LAMC1, CD40, SPCS1, PIGC, BCCIP, SEPTIN11, SPATS2L, BAMBI, STK17B, RPL9, HLA-DRA, AGPS, CPA3, OSBPL9, SAMD9

Decreased expression (302):
PEPD, CUX2, GPD1, INTS15, CENPBD2P, TLX3, SOAT2, GAS2L1, AHDC1, MC3R, GRTP1, RHBDD3, PRKN, EIF4A1, CACNG4, CHMP1A, PODXL2, ABHD17A, MMP20, CTAGE11P, GALR2, KCNE1, MAP3K3, OMP, NRN1,
TENM1, IRX4, SPI1, SGTA, LTB4R, LRP1B, SPHK1, H4C7, RNF40, KRT85, MCAT, MTTP, KIF22, KIRREL1, CABIN1, FOXB1, CD2BP2, PIMREG, CENPT, TLE2, MGRN1, OPRD1, PPY2P, GTPBP1, PRMT8,
RTCB, ADGRB2, ANPEP, UTF1, GLP2R, PCDHGA3, COL9A1, IFNW1, DNMT3L, SHH, HGS, TFAP2B, NOC4L, SLC25A10, CA10, HIP1R, TSSC4, CRIP2, SRRD, DPEP2, VASH2, DMP1, MYBL1, DUSP21, NEUROG3,
LYPLA2, RANGAP1, PPP2R5B, LRRC3, BEGAIN, REG3A, SGSM3, ADCY1, CDON, DGCR8, PRKAR1B, INTS1, SCRT1, NOL3, GSTT1, H2BC17, IL17RC, FGF14, RRP7A, REG1B, NRDE2, EFHD2, PACSIN2, MAZ, IER2,
PXDC1, THAP7, SH2B1, PLEKHH3, GRID2, ABCG5, GPR173, BAIAP2, OR3A1, XAB2, ZIC1, OCM2, PAX3, TM4SF20, SI, MAPK8IP3, KPTN, FAM169A, ZGPAT, CCDC134, IL17B, AFAP1, VAX2, LPAR2, SLC25A22,
NPTX1, ZNF471, ZFP69B, THOC5, SNTG2, LCAT, SMOX, TXN2, SCAMP4, PAX7, MAPK8IP2, BRINP1, SEC61A1, ADGRL1, CIDEC, OR2J2, DOT1L, TOM1, PCDHGC3, DUS2, TRMU, PRSS50, C1orf216, SPECC1L, REX1BD,
NLGN3, NEUROD1, PREB, NKX3-2, CCAR2, HYAL2, SMG7-AS1, WRAP53, CACNA1B, BRD9, ATXN7L1, RXRB, OGDH, EIF3B, KLHDC4, ASIP, EN1, TRABD, GAS2, CDH10, NPC1L1, MINK1, RFPL1, YKT6, RIT2,
CNMD, TRPM8, IL11RA, LSG1, TUFM, BRINP3, PLXNB2, PPP1R37, CRABP1, MTG1, FBXL15, PDC, CSNK1E, PPM1E, PCOLCE2, DGKZ, NPBWR2, ABCB8, LPCAT1, EPHB1, UPP1, PES1, TBL3, USP36, REG1A,
NFE2, GCKR, ST8SIA2, HSPBP1, KCTD15, BMERB1, VPS37B, IFNA2, ZNF785, PMM2, WNT1, FAM50A, KRT35, THPO, SH3TC1, ASB4, AMELX, PPP2R3B, TRPC4, CTSW, NPPC, NEUROG2, ASB1, AP5Z1, TNFRSF4,
ZNF668, POU3F3, CHRNA4, EGR1, SNCB, GFOD2, GPC3, MEPE, GPC5, PGPEP1, MLN, MAP3K11, CSNK1G2, CRY1, TSSK1B, SLC9A2, ELOVL6, TMSB15A, SLC15A1, FKBP14, NPFFR1, MCHR1, GRAMD1B, PITPNM3, TMEM222,
GABRA2, SMAD5-AS1, SYCP2, TYMP, PRLH, SHANK1, PIP5K1C, CBX3, ASGR2, MBD3, CNNM3, INSM1, TWF2, EGR4, ARFGAP3, SFXN3, B3GAT1, KCTD13, CNTN1, SGF29, MYL1, OR7A17, LMBR1L, CACNG1, SF3A2,
MTMR12, GRIN2D, TIMP4, RIBC2, PPP1R1A, ZP2, HSF4, FHOD1, TMX4, ZBTB48, LAMB4, MTRF1L, HOXB8, CFP, GNMT, ROGDI, G6PD, FAM3A, NCAPH2, TEAD4, ZNF711, KAZALD1, RAB11B, COL9A2, IFNA1,
AKR7A3, TP53AIP1
